Organism: Homo sapiens
Source: Enrichr library LINCS L1000 Chem Pert
Set type: genes differentially expressed after treatment with a drug or compound
Resource: https://clue.io/

Up-regulated or higher (16):
ALDH2, BCHE, COL4A5, CSTA, DDX3Y, EIF1AY, IFI27, PEX11A, PIK3R1, PTN, RHOV, RPS4Y1, S100A4, SELENOP, UGT2B17, VTCN1

Down-regulated or lower (32):
PHLDA1 SLCO4A1 NR4A1 E2F2 CD200 CPB1 IER3 CEACAM6 S100P FOSL1 AMIGO2 HBEGF MAP7 GEM SOX9 MYC NR3C1 FHL1 GALNT12 CRISP3 EGR2 CBR3 DUSP4 TESC NRIP1
NR4A3 AREG CD24 SFRP1 CEACAM5 CDCP1 MAFF

Set: LJP005 BT20 3H-PD-0325901-0.37
